Organism: Homo sapiens
Source: Enrichr library RNAseq Automatic GEO Signatures Human
Set type: genes differentially expressed between conditions of a GEO RNA-seq study

Up-regulated or higher (250):
AARS1, ADGRE2, ADM2, AFF4, AGA, AHI1, AKIRIN1, ANKRD11, APOL6, ARHGAP29, ARID4A, ARID4B, ARIH1, ARMCX5, ARPP21, ARRDC3, ARRDC4, ASNS, ASS1, ATF3, ATF4, ATXN2L, ATXN7, AZIN1, B3GNT2,
BCL2L13, BLTP3A, BRAF, BRAP, BRD2, BRD4, BTG1, BTG2, BUD31, CARS1, CBX4, CCDC174, CCNL1, CCNT1, CD164, CD69, CDK17, CDKN2AIP, CEBPB, CEBPG, CEP85L, CEP95, CHAC1, CHD2, CLIC4,
CMAHP, CMTR2, CORO1A, CSNK1A1, CTSG, DDIT3, DNAH17, DUSP16, EAF1, EDEM1, EGR1, EIF1, EIF2S2, EIF4EBP1, EIF5, ELF1, EPC1, ERN1, ETV3, FAM133B, FAM13B, FAM53C, FBXO28, FBXW4, FEM1B,
FHL2, FOXO3, GALNT6, GARS1, GCC1, GLIPR1, GOLPH3, GORAB, GPCPD1, GPT2, GRPEL2, GTPBP10, H1-0, H2AC6, H3-3B, HAPSTR1, HELQ, HERPUD1, HIVEP2, HUS1, IARS1, IER2, IFRD1, ING3, INTS6,
IRF2BP2, ITK, JUN, JUND, KDM4A, KIF21B, KLF6, KPNA4, KRCC1, LATS1, LETM2, LIMA1, LRATD2, LTN1, MARCHF7, MARS1, MED13, MFAP4, MIER1, MKLN1, MORC3, MTHFD1L, MTHFD2, MTNAP1, MTO1,
MTRNR2L1, MTRNR2L12, MTRNR2L8, MXD1, MYB, NABP1, NARS1, NFE2L2, NFX1, NFXL1, NRIP1, NSRP1, OGA, PCK2, PDE4D, PDRG1, PELI2, PHGDH, PIK3C2B, PLAA, PLK3, PMAIP1, POC5, PPP1R15B, PPP1R16B,
PRAG1, PSAT1, PSPH, PTEN, PTPN22, R3HCC1L, RAB30, RAB5A, RANBP9, RASSF1, RBM5, RCSD1, RESF1, REST, RHBDD2, RIOK3, RLIM, RNF6, RP9, RSRC2, RYBP, SARS1, SCAF8, SCYL2, SDE2,
SERINC1, SESN2, SHMT2, SIPA1L2, SKIL, SLC16A6, SLC1A4, SLC1A5, SLC2A3, SLC30A1, SLC3A2, SLC6A9, SLC7A1, SLC7A11, SLC7A5, SLFN5, SMG1P5, SNHG32, SP3, STC2, STK17B, STX12, TAPT1, TARS1, TIFA,
TIMM23B, TIMP3, TIPARP, TLK2, TMEM154, TPM4, TRAPPC6B, TRBV10-3, TREML2, TRIB3, TRIM4, TSC22D1, TUBE1, TXNIP, ULBP1, USP15, USP36, USP44, VEGFA, VEZF1, VLDLR, VMP1, XPOT, YARS1, YY1AP1,
ZBTB10, ZBTB21, ZCCHC8, ZEB1, ZFP36L1, ZKSCAN1, ZMYM5, ZNF134, ZNF181, ZNF197, ZNF217, ZNF391, ZNF416, ZNF419, ZNF420, ZNF548, ZNF569, ZNF655, ZNF671, ZNF711, ZNF721, ZNF773, ZNF777, ZNF93, ZUP1

Down-regulated or lower (250):
ABCD3, ABCE1, ABRACL, ADGRA3, AHSA1, AIP, AK2, AKAP1, AKT2, ALDH1A2, AMD1, ANP32A, ARID2, ATP5MF, BAHCC1, BANF1, BRI3BP, BSG, CACYBP, CALM3, CALR, CARHSP1, CBX2, CBX5, CBX6,
CCNE1, CCNE2, CCNF, CCT3, CD1A, CDCA8, CDK2AP2, CDKN2C, CENPB, CERK, CFL1, COLGALT1, COX7B, CPSF6, CSNK2A1, CTBP1, CTSC, CUL1, CUL3, DAZAP2, DDX39A, DDX3X, DENND2D, DHCR24, DNAJA1,
DNAJB1, DNAJB6, DPYSL2, DRAP1, DUSP7, EEF1A1, ENO1, EPOP, FAABTP, FABP5P7, FEN1, FKBP1A, FKBP4, FTL, GAPDH, GEMIN4, GNG5, GPI, GSTP1, GUCD1, H3-3A, HDAC1, HDAC2, HDGF, HILPDA,
HMGA1, HMGB1, HMGB3, HNRNPA0, HSBP1, HSP90AA1, HSP90AB1, HSP90B1, HSPA1B, HSPA5, HSPA8, HSPD1, HSPE1, HSPH1, HYOU1, ICMT, IMPDH1, INCENP, ITM2A, IVNS1ABP, JPT2, KIF20A, KLF13, KPNA2, LBR,
LDHA, LPCAT1, LRFN4, MANF, MAPKAP1, MARCKSL1, MAT2A, MBD3, MCM2, MCM4, MDH1, METTL9, MEX3B, MIF, MKNK2, MLEC, MLLT11, MOB1A, MORF4L1, MRPL51, MSH2, MSH6, MTCO1P40, MUM1, MXD3,
NAE1, NASP, NDUFA13, NDUFB3, NDUFS8, NME1, NREP, NT5DC2, NUCLEOLIN, PAICS, PARP1, PBK, PCNA, PDIA3, PDIA4, PDIA6, PDXP, PGAM1, PGD, PGK1, PHF5A, PKM, PLK1, PNP, POLD1,
POLR2B, POU3F2, PPIA, PPIB, PPIF, PRDX1, PSMB2, PSMD12, PTMA, PTTG1, RAB1B, RABL6, RAC2, RALGDS, RBBP4, RBBP7, RBM15B, RCC1, RCC2, RCN2, RHOA, RNF145, RP11-641D5.1, RPA1, RPL23,
RPL35, RPL41, RPL7A, RPS17, RPS24, SAMD1, SBK1, SCRIB, SDF2L1, SELPLG, SEM1, SEPHS2, SERBP1, SH2D1A, SH3BGRL, SKP2, SLBP, SLC16A1, SLC20A1, SLC39A6, SLC6A6, SLCO4A1, SLFN11, SMC5, SNN,
SNRPB, SNRPD3, SNRPG, SOD1, SPAG5, SPC24, SQLE, SRSF1, STAT5A, STIP1, STMN1, STMN3, SUMO2, SUMO3, SUN2, SUPT16H, SURF4, TAGLN2, TAL1, TBC1D14, TFDP1, TM9SF2, TMEM106C, TMEM109, TMEM97,
TMSB10, TMSB4X, TPI1, TRA2B, TRIM28, TRMT112, TUBA1A, TUBA1B, TUBA1C, TUBB, TUBB4B, TXNDC5, UBB, UBE2C, UBE2L6, UBL4A, UBTF, UHRF1, UNG, VDAC1, VIM, WIPF1, YBX1, YWHAE, ZMYND19

Set: Gspt1 Phenotypically Heterobifunctional Phthalimide GSE108763 1
Study: GSE108763
